Organism: Homo sapiens
Source: MSigDB 2026.2.Hs, computational perturbation signatures

Members (190):
ABAT ABCA7 ACER2 ACSM1 ADA2 ADAM8 ADAP1 AGAP2 ALOX15 ALOX5 ANO9 APOBR ARHGAP27 ARHGAP30 ARHGAP45 ARHGDIB ARL11 B3GALT4 BCAS1 BCL2L11 BICDL2 BIK BLNK BNIPL BSPRY
BTG2 C10orf95 C16orf54 C1orf210 C1orf74 CBFA2T3 CBLC CCDC187 CCDC69 CCDC88C CCL22 CD164L2 CD86 CDC42BPG CDC42SE2 CLEC7A CNKSR1 CORO1A CRB3 CRYBG2 CYP4F12 DAPP1 DEF6 DEGS2 DENND1C
DOCK8 DTX4 EAF2 EBAG9 EDAR ELF1 ELL3 ELMO3 ERMP1 ERP27 FAM110A FAM135A FCHO1 FGD2 FGD3 FRAT2 FUT3 FUT6 GJB6 GNA15 GRHL2 GRHL3 GSDMB H2BC8 HSH2D
ICOSLG IL1RN IL2RG ILDR1 INPP5D IZUMO4 JUP KBTBD7 KCNK6 KDF1 KIAA0040 KLHL30 KLK1 KLK8 KREMEN2 LAX1 LCK LMTK3 LPAR2 LPAR5 LRG1 LY6D LY75 LY9 LYN
MAB21L4 MACC1 MED30 MGAT3 MKNK2 MKRN2OS MROH6 MUC20 MYB N4BP3 NBEAL2 NCF1 NCF4 NET1 NRARP OVOL1 PABPC1 PABPC3 PATL2 PIK3C2B PITX1 PLA2G4F PLCG2 PLCH2 PLEKHF2
PPA1 PRRG2 PRSS8 PSD4 PTAFR PTK2B PTPN6 RAB11FIP4 RAB25 RABGAP1L RASGRP2 RASSF6 RBBP8NL RBM38 REL RHOV RIPK3 RMND5A RNF223 RNF39 RPP25L RPS6KA1 SACK1E SCNN1B SEMA4A
SH2D3A SH3BP1 SLC15A2 SLC29A3 SLC39A2 SLC43A2 SLC6A9 SNAI3 SPIB SPINT1 SPINT2 ST14 STAC3 STX19 SUSD3 SUSD6 SYK SYTL1 TAGAP TJP3 TMC8 TMEM102 TMPRSS13 TMPRSS4 TNF
TNFAIP8 TNNI2 TNNT3 TRAF3IP3 TREML2 TTC9 UPF2 USH1G VAMP8 VAV1 WNT10A WNT6 ZNF165 ZNF296 ZNF57

Gene set: GENES_CORRELATED_WITH_RAB35_DEPENDENCY
Genes correlated with the sensitivity to CRISPR knockdown of gene RAB35. The procedure to generate this gene set is as follows: we began by generating a CRISPR sensitivity vector using the negative relative cell viability readouts from the DepMap CRISPR screen (release 25Q3, Broad Institute) for gene RAB35. We aligned this dependency data with DepMap global mRNA expression data (CCLE mRNA, release 25Q3), retaining only the 1,106 cell lines present in both datasets. The overlapping samples were randomly partitioned into a Training Set (66%) and a Test Set (34%). Using an information-theoretic association metric, we quantified the association between the CRISPR dependency target and the mRNA expression of every gene in the training set. This process ranked genes based on how closely their expression aligned with the specific gene RAB35 CRISPR dependency. Subsequently, we performed a gene set optimization procedure. Using varying numbers of the top-ranked genes we constructed candidate gene signatures. We then computed the association of their ssGSEA-derived enrichment scores against the CRISPR target, and identified the gene set size that maximized the association score in the training data. This procedure defined the final genetic perturbation-based gene set for gene RAB35. Finally, we validated the gene set against the target in the test set to ensure it exceeded a minimum association threshold (0.20).
